Organism: Mus musculus
Source: Enrichr library RNAseq Automatic GEO Signatures Mouse
Set type: genes differentially expressed between conditions of a GEO RNA-seq study

Up-regulated or higher (250):
Arhgef16 Fgf1 Mcc Ca14 Eeig1 Lrrc3 Cdc14b Wipf3 Mims1 Abhd6 Akr1c19 1700066M21Rik Fam13a Naa60 Adipor2 Tmie Stradb Dsp Gask1a Thtpa P2ry4 Slc40a1 Haus4 Arhgef37 Slc2a2
Mettl8 Eepd1 Fmo4 Cyp2d37-ps Agl Pbld2 Etl4 Pfkm Acsm5 Kat2b Colec12 Dlc1 Marveld1 Cped1 Aagab Srpk2 Cutal Fam107b Nr1h5 Adh6-ps1 TAZ Dclre1a Adcy6 Atg4c Per3
Chdh Dnaaf9 Arrdc3 Dock8 Rab43 Lrp4 Fbxo3 Acsl1 Slc16a12 Ngef Lima1 Depdc7 Aldh8a1 Tdrp Npc1 Faah Ppcdc Gab1 Srbd1 Fbxo21 Lin7a Pgap1 Inpp1 Epb41l5 Gprc5c
Slc25a13 Rnf152 Hlf Casp9 Fam20a Adi1 Trit1 Tlr3 Atl3 Aamdc Tiam2 F3 Acot12 Agtr1a Anp32a Tk1 Rhpn2 Cks2 Hmgcs2 Cyp2d41-ps Olfml1 Gm8941 Slc2a5 Homer2 Zfp395
Shpk Nrep Slc22a23 C130074G19Rik Map2k6 Wee1 Tmt1b Tmcc3 Tert Gpd1l Tprkb Chac2 Mreg Fahd1 Pde3b Ido2 Ttc23 Mtarc1 Uvrag Plcg1 Pkp4 Cyp2u1 Ugt2a3 Dhdh Phka2
Habp4 Bivm Gmnn Slco2b1 Ak2 Mapt Fam149a Msrb1 Ccdc141 Aqp11 Epha1 Scnn1a Rmnd1 Bbox1 Tlr5 Rin2 Sdr42e1 Cyp2d40 Polg2 Cyp2d34 Sdr9c7 Emc9 Tnfrsf19 Shmt1 Cldn1
Abca9 Gys2 Aqp9 Ipmk Gtf2i Slc10a1 Hsd3b5 Aspa Marcksl1-ps4 Sucnr1 Keg1 L3hypdh Tmem131l Pdk2 Rilp Ugp2 Pnpla1 Sirt3 Hsd17b11 Thrb Msh3 Pgpep1 Tmem220 Nmrk1 Slc17a3
Slc10a5 Apol7a Rassf8 Fmo2 Fn3k Smarca2 Fastkd1 Sord Sfxn5 Gm7463 Klkb1 Vwce Entpd8 Mblac2 Ptk2b Tstd3 Sh2d4a Pde9a Mpp1 Ptgr3 Kank1 Decr2 Ak4 Cds2 Zfp385b
Lpcat3 Dhrs7l Abhd14b Klb Lhfpl2 Atrn Ralgps2 Paqr7 Lrit2 Slc22a4 Dapk2 Sox5 Fzd4 Cisd1 Cnmd Mttp 2810459M11Rik Dixdc1 Chn2 Daam1 Ganc Sec14l2 Camk2n1 Slc47a1 Mmp15
Zfp467 Fam47e Ttc38 2610528J11Rik Hunk Glyat Als2cl Ttc39c Hjv Lad1 Ank3 Dclk3 Lmo7 1600014C10Rik Deptor Hsd3b2 Gm18776 Dhtkd1 Nr1i3 Fam169b Irf6 Svil Prkd3 Ddo Mylk

Down-regulated or lower (250):
Map3k14, Uck2, Alpk1, Crp, Txlna, Tm4sf20, Hspb8, Prmt1, Atp11a, Sdad1, Fndc3b, Aen, Tfe3, Dhx8, Tmem87b, Grb2, Ifi47, AIM1, Orm2, Gsdmd, Lrrc59, Lcn2, Slc6a8, Prkce, Nfxl1,
H3f3b, Pik3ap1, Uba5, Gigyf2, Retnlg, Gbp2, Bcl2l1, Vmn1r-ps128, Timp1, S100a8, Saa3, Eif1a, Ptprj, Ccdc134, Tnfrsf1a, Gbp10, Ppm1l, Chmp4b, Polr3d, Ube2s, Herpud1, Gsdmcl2, Slc13a5, Arfgap3, Map3k6,
Itih4, Ddx21, Gm15280, Stat3, Eif6, Ldha, Mt1, Serpina3i, Mthfd2, Prg4, Tnfrsf12a, Cdkn1a, Ankrd2, P3h1, Slc39a1, Apcs, St6gal1, Cpne8, Bzw2, Pgm3, Syt12, Kdm5c, Pnp, Litaf, Map3k3,
Slc41a2, Plscr1, Cltb, Ptpn1, Gnl2, Sack1a, Atp6v0a1, Plrg1, Samd4b, Rbm10, Sptbn1, Rab33b, Hnf4a, Sptlc2, Saa1, Pspc1, Btg3, Nol8, Bcl3, Tmem39a, Xdh, Nktr, Rela, Cyb561, Trim39,
Steap4, Mvp, Slc25a51, Gbp6, Sat1, Ticam1, Ube2g2, Mrap, Bag3, Tlr2, Acp3, Saa2, Fga, Apex1, Snx10, Eif2ak3, Stk40, Ccl9, Tgm2, Asap2, Pigm, Upp1, Ficd, Slc30a5, Nars1,
Chd9, Noazfp, Stx5a, Ifitm2, Atf4, Mmp7, Nup98, S100a9, Hpx, Tead1, Cog3, Adcy1, Tifa, Suco, Ung, S100a11, Eif3d, Zc3h12a, Nans, Fgb, Cxcl9, Pdgfc, Wars1, Isg20, Arfip2,
Ccl20, Zc3h7a, Zfp9, Ybx3, Il1r2, Tbl2, Txnrd1, Tapbpl, Cnbd2, Cilp2, Gm10309, Tspyl2, Entpd7, 2010003K11Rik, Golt1b, Gm7694, Serpina10, Slc39a10, Gbp9, Fgg, Rab44, Map1lc3b, Serpina3f, Bsdc1, Col4a1,
Serpina3m, Bmper, Yars1, Usp36, Il1rn, Dpp9, Trim3, Mapkapk2, Zscan22, Susd6, RP24-560O24.2, Nop14, Kti12, Nop58, Stx18, Pcsk5, Sod2, Tacc2, Slc39a14, Kdm4a, Cd14, Cldn14, Serpina3n, Lrrc8a, Trim38,
Flot1, Syvn1, Plin4, Stap2, Brix1, Serpina3c, Raph1, Yrdc, Orm1, Rce1, Hip1r, Txndc11, Ap1ar, Ddit3, Cd177, Lbp, Bet1l, Mbd1, Ikbke, Psd, Kdelr2, Myd88, Foxk2, Pgs1, Ptges2,
Btg2, Hp, Mt2, Coq8b, Slc11a2, Pcyox1, Icam1, Prpf19, Gm43302, Ngdn, Spmip2, Adam9, Tdg, Gstp2, Il17ra, Golph3l, Zc3h13, Ccl19, Sebox, A2m, Dap, Wdr77, Il1r1, Mctp2, Piga

Gene list: Illumina Ion Torrent Platforms GSE98562 1
Study: GSE98562
